CRCGN010_HEPG2_24H:J07
Homo sapiens, Harmonizome dataset Carcinogenome Chemical Perturbation Carcinogenicity Signatures

4-(1-methyl-2-oxohydrazino)-1-(3-pyridinyl)-1-butanone 20.11 um perturbation at 24 h in HEPG2 (Carcinogenome)

Set type: small molecule perturbation
Association: gene-small molecule perturbation associations by differential expression of gene following small molecule perturbation
Measurement: gene expression by L1000 assay

Increased expression (38):
GPER1, CSK, ATP11B, NUDT9, MSRA, HERC6, CHMP6, TATDN2, GARRE1, P4HTM, MAP7, HLA-DMA, EPN2, MAPKAPK5, TIAM1, H2BC21, ETS1, DIPK1A, PLSCR3, VGLL4, CRBN, JADE2, STIMATE, EDN1, PHKA1,
SSBP2, LY6E, CHN1, COPS7A, GPATCH8, CNPY3, PLA2G4A, IKZF1, NR1H2, TGFBR2, SAMHD1, RRS1, B3GALT2

Decreased expression (34):
CCDC86 TLE1 CDKN1B CASP7 ENOPH1 OXA1L DSG2 ZDHHC6 PLEKHJ1 NT5DC2 TLCD3A CCNB2 FGFR4 SLC35F2 PKIG TM9SF3 FOS ZNF586 DDIT4 CTNND1 PRPF4 DDB1 YTHDF1 RBM15 PECR
STX3 ANAPC15 UPF1 CD58 OSBP SLC7A5 UROS LSM5 FHL2
